# Pias-Like Coactivator Zmiz1 Coregulates GSE66145 1

Organism: Mus musculus
Source: Enrichr library RNAseq Automatic GEO Signatures Mouse
Set type: genes differentially expressed between conditions of a GEO RNA-seq study

Up-regulated or higher (250):
Bmp2k, Hspa5, Ldhb, Aldh9a1, Adrb2, Arhgef10l, Herpud1, Mvd, Scn2b, Rdh10, Stra6, Notch1, Uqcc2, Mitf, Stc2, Tnfrsf8, Elavl4, Cdv3, P4hb, Ncald, Spsb1, Dnajc3, Stt3a, Zdhhc2, Atp2a2,
Pfkp, Cd6, Nars1, Chac1, Rag2, Dennd2d, Mthfd1, E2f1, Abi3, Trib2, Slc5a9, Ero1b, Erdr1x, Nfkbie, Calr, Magt1, Gm7336, Xbp1, Arhgef10, Tk1, Tmem151b, Dut, Ldha, Mthfd2, H2-T13,
Vwa1, Cd44, Slc35b1, Zdhhc8, P2rx1, Pou2af1, H2-T27, Prss57, Palm, Rpn1, Ccnd3, Aars1, Gm5682, Bhlha15, Bnip3, Ddost, Gnb1l, Mfhas1, Slc16a3, Egln1, Pold3, Sec24d, Spsb4, Arpp21, Galnt12,
Bzw2, Notch3, Gm11427, Yars1, Skp2, Pmm1, Mt2, Gm3362, Rasal1, Rras2, Them6, Lhx2, Cpox, Aldoa, B3galt5, Lmo4, Mettl1, H2-M6-ps, H2-T22, Csrp1, Txndc11, Gm5855, Nup85, Il12rb2, Sars1,
Txndc5, Pgam1, Spats2l, Shmt2, Hyou1, Rilpl2, Txndc15, P4ha1, Timm23, Ldlr, Aldh18a1, Manf, Dtx1, Galk1, Spcs3, Nwd1, Pitpnm2, Pnn, Srprb, Bcat1, Sqle, Eif4e3, Pimreg, Ccno, Pdia4,
Cox6a2, Ctps1, Uap1, Cdyl2, Socs3, Oat, Canx, Mia2, Asf1b, Tspan2, Bard1, Alg12, Islr2, Mif, Zdhhc14, Aars2, Rpa2, Gpi1, Foxb1, Arsi, Slc30a4, Fkbp5, Tmem50b, Pfkl, Gclc,
Ramp1, Pdgfrb, Pold2, Hsp90b1, Cars1, Ccdc134, Ptprf, Mgarp, Slc16a10, Chaf1b, Inhbb, Mif4gd, Pbx3, Pon2, Ptcra, Cdc45, Septin11, Mettl6, Nsg2, H2-T3, Syngr2, Tagln3, Asap2, Fabp5, Idi2,
Plxdc1, Desi1, Sla2, Metrn, Phgdh, H2-T10, Gm12253, Sac3d1, Gcsh, Macir, Btg1, Hmbs, Serp1, Psat1, Tle1, Camkk1, Aldh1b1, E2f8, Dnajc9, Pgm2, Prep, Ets2, Sdf2l1, Fam162a, Pdia5,
Stom, Irf4, Slc7a5, Tedc1, Dnajb11, Pkn3, Xrcc6, Cdca7l, Ide, Eno1, Niban3, P2rx7, Fdps, Tpi1, Prkch, Ly6d, Creld2, Pdia3, Eno1b, Mxd3, Pgk1, Pdia6, Gsk3a, Rasgrp2, Idi1,
Rpn2, Tha1, Usp1, Eefsec, Mapkap1, Cyp51, Sfxn1, Gm6166, Nop56, Hsd11b1, Ung, Ace, Gm8835, Prps2, Myc, Fstl3, Plod2, Pde10a, Pkm, Tmem45a, Zcchc24, Asns, Tmem109, Ampd1, Pde6a

Down-regulated or lower (250):
Slc4a7, Cdc42ep3, Senp7, Dlgap4, Lysmd3, Spata31e2, Sh3kbp1, Gpr82, GM20425, Cd28, Serinc3, Itgam, Zfp281, Marveld3, St3gal2, Slc6a19, Sertad2, Gm8815, Tnks2, Pnpla7, Itga4, Kctd10, Rasgrp4, Castor2, Ppp3ca,
Cnot6l, Cdc25b, Ank3, Tox, Ift80, Pecam1, Plac8, Wdr59, Plekha8, Cd53, Slc28a2b, Rfx5, P2ry10, Smad7, Ctla4, Elf1, Sntg2, Kdm5b, Mab21l2, Cdip1, Sdc4, Fam117b, Ern1, Filip1l, Med13,
Mturn, Mns1, Hdac5, Eeig1, Arrdc3, Nhsl2, Adamts13, Cdr2, Arhgap15, Camk2d, B4galt1, Pnma8c, Ptk2b, Cytip, Ly6c2, Tcp11l2, Tmprss2, Fmo1, Fbxl17, Ak4, Abcc1, Card6, Eci3, Arl15, Il7r,
Gzma, Sppl2a, H2-Eb2, Ms4a6b, Sh3bgrl2, Evi5, H2-D1, Lcp2, Atf6, Sgms1, Acot7, Pdha1, Etv5, Blmh, Wdr12, Cadm1, Vti1a, Jun, Lztfl1, Inpp4b, Eloa, Ccr9, Eno3, Abcb10, Ctps2,
Txlng, Trav7-4, Rhob, Slc1a4, Cldn4, Miga1, Sowahc, Ube2h, Myo6, Ica1l, Abtb1, Trps1, Eipr1, Kcnf1, Slc12a7, Epsti1, Poln, Lrrc1, Tiparp, Lypd6b, Washc2, Antxr1, Itpa-ps1, Rnf19a, Mxd4,
Nr6a1, Wdfy1, Pex6, Itm2a, Spats2, Ighm, Emb, Alox5ap, Serpini1, Prkd2, Trp53inp1, 2510009E07Rik, Celf2, Tubb2b, Tlk1, Plat, Mcoln2, Carf, Trmt1l, Prkca, Spock2, Raph1, Prr13, Col1a2, Nr3c2,
Frs2, Tent5c, Adamtsl1, Ldlrap1, Cdc14b, Ccpg1, Myo3b, Zfp654, Dntt, Ltb, Fut8, Tob1, Gadd45g, Smad3, Zfp36l2, Gstm1, Jak1, Wipi1, Prkcq, Pdcd4, Matk, Actn2, Lamp2, L3mbtl3, Sema4b,
Nlk, Ak5, Fggy, Serpine2, Lcp1, Tdrd3, Pcyt1a, Atosa, Tcf12, Slc43a1, Ly6c1, Kctd12, Ppm1l, Slfn2, Ankrd22, Npnt, Dusp16, Trio, Slc25a53, Fgd6, Shroom2, Nrip1, Ampd2, Npffr1, Adm,
Runx2, Adk, Bbc3, Fbxl20, Abcc5, S1pr4, Acsf2, Ctse, Abcg1, Herc3, Scml4, Chst3, Cacna1b, Cers4, Prune1, Slc7a7, Crebrf, Bambi-ps1, Otulinl, Mettl8, Trib1, St6gal1, Ccr7, Mettl27, Myo1f,
Stap1, Fam78a, Glul, Anxa7, Esyt2, Usp11, Acss1, Sema4g, Il17rb, Txnip, Tifa, Patj, Mapk1, Ttc38, Trmt9b, Marchf8, Gpr155, Milr1, Gnai3, Appl2, Sema6a, Tfcp2, Strip1, Pcmtd2, Slc28a2

Study: GSE66145
